Organism: Homo sapiens
Source: Enrichr library LINCS L1000 Chem Pert Consensus Sigs
Set type: genes differentially expressed after treatment with a drug or compound
Resource: https://maayanlab.cloud/sigcom-lincs/#/Download

Up-regulated or higher (245):
ABCG1, ABHD11, ABLIM1, ACTA1, AEBP1, AFP, AGPAT2, AGT, AHCY, AHSG, ALDH1A2, ALDH1A3, ALDH3A2, AMT, ANXA3, ANXA6, AOC1, APOA1, APOA2, APOB, ARHGAP26, ASRGL1, ATP1A2, AZGP1, BCL11B,
BCL2, BEX3, BEX4, C3, C5, CA12, CCL20, CCNA1, CCNE1, CCNG1, CCT7, CD14, CD1D, CD36, CD40, CDC20, CDC42EP4, CDC6, CEBPD, CFB, CGA, CHD7, CHEK2, CHST2, CILP,
CKM, CLDN3, CNR1, COMP, COQ8A, CP, CPE, CPS1, CXCL5, CYBA, CYTIP, DEPTOR, DFFA, DHRS11, DLK1, DNPH1, DPYSL3, DUSP1, EIF2S3, EIF5A, ENO3, EPCAM, EPHA4, EREG, ESD,
F3, FCN1, FGG, FGL1, FKBP10, FKBP11, FOLR1, FOXO1, FUT2, GAL, GALE, GALNT12, GCH1, GNAL, GPC3, GTPBP8, HSDL2, HSPA8, HTATIP2, ICAM3, ID1, ID3, IDE, IDO1, IFRD2,
IGFBP2, IMPA2, IMPDH2, INSM1, IPO5, IRS2, ISL1, KLHL41, KLK11, LAPTM4B, LCP1, LDB3, LEF1, LGALS3BP, LIN28A, LOX, LPL, LSM5, LTA4H, LTF, LYN, MAP3K5, MAP7, MB, MCAM,
MCM5, METRN, MRPL20, MRPS16, MRPS30, MUC16, MYBL2, MYBPC2, MYH2, MYL2, NBL1, NDN, NHP2, NLE1, NNMT, NUP155, NUTF2, ODC1, PAAF1, PAICS, PARVB, PCNA, PCSK1, PCSK6, PDE4DIP,
PDLIM1, PDLIM3, PEG3, PFAS, PGC, PHYH, PLN, PLOD2, PLTP, PLXDC1, PMEL, PODXL, POLD2, PPID, PPM1H, PPP1R13B, PRDX4, PRKACB, PRKCQ, PRMT1, PRR7, PRSS23, PSMD10, PTBP3, PYCR1,
PYGM, QDPR, QTRT1, RAB20, RARRES2, RASIP1, RBP1, RBP4, REG1A, REG3A, RGS10, RGS2, ROBO1, RPL26L1, RPS4Y1, RRP12, RRS1, SCG5, SCGB2A1, SDF2L1, SELENOW, SERPINA1, SERPINA3, SERPINE2, SLC16A6,
SLC25A6, SLC39A4, SLC44A4, SLC4A4, SLIRP, SNAI2, SOD2, SORBS1, SORD, SPINK1, SRM, SRPX2, SSBP1, SSR3, SST, STK10, STXBP2, TBC1D16, TBL1X, TCEAL2, TCEAL9, TCIM, TCTA, TF, TFDP2,
TFF1, TFF3, THBS4, TMEM120B, TMEM176A, TMEM176B, TNFAIP6, TNNC1, TNNT1, TP53, TPRKB, TSPAN8, TTC27, TTN, TXNIP, U2AF1, UBE2G2, UCHL3, VCAN, VILL

Down-regulated or lower (246):
CAB39 EGR1 TPP1 CTNND1 SH3BGRL BTG1 RND3 VCAM1 ENTPD4 DNAJB2 CSGALNACT1 SCPEP1 DNAJC6 HMOX1 LRP4 CD46 EGR3 CA2 SETBP1 CLCN3 IRS1 EVI2A AQP3 CCNG2 CRYBG1
PXDN SLC14A1 GPNMB HS3ST2 COMT MINK1 LMNA HSPB8 SLC31A2 DENND1B GPRC5A MDFIC NAV3 TACC1 SERPINB5 SYT1 NAB2 TSPAN7 LMO4 SUSD4 S100A8 HGF IGFBP5 KRT7 CST6
LGALS3 THBD RANBP9 S100A11 ITFG1 PPM1A SH3BP4 SHROOM2 ARID1A SLIT2 FGFR1 SLC1A1 DCAF6 DYNLT3 GRN DPYSL2 FZD2 LYPD3 SLC2A1 SPRR2B KRT15 ANPEP ZMIZ1 KPNA6 VSNL1
EMP2 COL1A1 EHD3 CD9 CTSZ BID KAT2B SMYD2 C1QB CAV1 CAMK2N1 GLUD2 KRT14 NR2F2 ALCAM JUND NDNF IDS TAX1BP1 KCTD9 NEFM TM9SF3 IL1R1 PEG10 LY96
MTMR1 PLXNA1 SGPL1 MX1 RAB33A TRIM8 WDTC1 SPRED2 SLC30A1 KAZN DNASE1L3 CXCL12 BIRC3 BLNK PTN S100A7 EFHD1 LGALS1 XPO7 EPHA2 SERINC1 GULP1 NEDD9 HMBOX1 UCHL1
FAM3C RHCG KCNN4 LY6E KRT16 HMGA1 GDI1 RTN1 JAG1 PKD2 SEC14L1 SDC4 JUP HMGA2 EPS8 APOD KRT1 PHLDA1 CAPN2 TBL1XR1 GAS6 S100A9 CX3CL1 ACTN4 DST
CCDC92 ADAT1 HPGD DUSP5 FOXO4 VEGFA TP63 GABARAPL2 ATP10D FLRT3 YPEL5 VDR SGCE PLXNB2 FUCA1 SNAP25 SPRR1B PLAU DEPP1 PHLDA2 ADGRF5 PTGDS WDR26 DSE EMP1
HPCAL1 CCL18 SEMA3C SRGN CAV2 RRAGC FOXD1 THSD7A NELL1 PLP2 CLDN5 STMN2 CENPU CSTA PLPP3 NCALD IER2 CEMIP VAMP1 DKK1 ABHD4 RABEP2 ENPP2 TNS1 CCN2
CRNN MGST3 SAMD4A POLR2A PHKA1 TRIB3 GRB7 ZFP36 TACSTD2 CHI3L1 IFI44L NETO2 ATP6V1D SASH1 ATP6AP1 PERP GLUD1 MET KRT5 FBN2 ITM2C RNF11 PPL TFPI NEK7
HOPX NRN1 CALHM2 BPGM SELENOP MGLL NT5E GRB14 GREM1 ENO2 CAPG SFN MMP1 AHNAK ARNT2 BCL3 RAPGEF5 MEF2C MAMLD1 DDAH2 AGRN

Gene list: A-205804
